Gene set: BRD-K58438506
Species: Homo sapiens
Database: Harmonizome dataset LINCS L1000 CMAP Chemical Perturbation Consensus Signatures
Set type: small molecule perturbation
Association: gene-small molecule associations by differential expression of gene following small molecule perturbation
Measurement: gene expression by L1000 assay

Decreased expression (5):
- CLTC (clathrin heavy chain)
- LUZP4 (leucine zipper protein 4)
- HOXC11 (homeobox C11)
- RANBP2 (RAN binding protein 2)
- LZTS1 (leucine zipper tumor suppressor 1)
